Set: BRD-K88573743_A443654_MCF7_3_h_0.04_um
Species: Homo sapiens
Database: Harmonizome dataset LINCS L1000 CMAP Signatures of Differentially Expressed Genes for Small Molecules
Set type: small molecule perturbation
Association: gene-small molecule associations by differential expression of gene following small molecule perturbation
Measurement: gene expression by L1000 assay

Increased expression (34):
- THBS4 (thrombospondin 4)
- TRDV3 (T cell receptor delta variable 3)
- KHDC4 (KH domain containing 4, pre-mRNA splicing factor)
- TRD (T cell receptor delta locus)
- ANKRD10 (ankyrin repeat domain 10)
- TPBG (trophoblast glycoprotein)
- SLC7A8 (solute carrier family 7 member 8)
- TXNIP (thioredoxin interacting protein)
- IGFBP2 (insulin like growth factor binding protein 2)
- BHLHE40 (basic helix-loop-helix family member e40)
- NSG1 (neuronal vesicle trafficking associated 1)
- KAZN (kazrin, periplakin interacting protein)
- AKAP8L (A-kinase anchoring protein 8 like)
- VTCN1 (V-set domain containing T cell activation inhibitor 1)
- PTHLH (parathyroid hormone like hormone)
- FCGBP (Fc gamma binding protein)
- UCHL1 (ubiquitin C-terminal hydrolase L1)
- SORBS3 (sorbin and SH3 domain containing 3)
- IL1R2 (interleukin 1 receptor type 2)
- KRT14 (keratin 14)
- OAT (ornithine aminotransferase)
- CAPN6 (calpain 6)
- MAF (MAF bZIP transcription factor)
- LGALS3BP (galectin 3 binding protein)
- 1060P11.3
- TNFRSF25 (TNF receptor superfamily member 25)
- DSP (desmoplakin)
- KLHL21 (kelch like family member 21)
- GPX3 (glutathione peroxidase 3)
- HAPLN1 (hyaluronan and proteoglycan link protein 1)
- PNMA8A (PNMA family member 8A)
- WFDC2 (WAP four-disulfide core domain 2)
- ABCC5 (ATP binding cassette subfamily C member 5)
- SERPINE2 (serpin family E member 2)

Decreased expression (27):
- S100A9 (S100 calcium binding protein A9)
- MAGEA3 (MAGE family member A3)
- MEF2C (myocyte enhancer factor 2C)
- TMSB15A (thymosin beta 15A)
- CAST (calpastatin)
- CCNE2 (cyclin E2)
- GRB7 (growth factor receptor bound protein 7)
- ATP2B1 (ATPase plasma membrane Ca2+ transporting 1)
- KYNU (kynureninase)
- NEBL (nebulette)
- PECR (peroxisomal trans-2-enoyl-CoA reductase)
- GDF15 (growth differentiation factor 15)
- MAGEA6 (MAGE family member A6)
- NR2F1 (nuclear receptor subfamily 2 group F member 1)
- RGCC (regulator of cell cycle)
- TMEM176B (transmembrane protein 176B)
- S100A8 (S100 calcium binding protein A8)
- GTPBP8 (GTP binding protein 8)
- TBP (TATA-box binding protein)
- KAT6B (lysine acetyltransferase 6B)
- NNMT (nicotinamide N-methyltransferase)
- SNAP25 (synaptosome associated protein 25)
- ATF3 (activating transcription factor 3)
- SLC1A1 (solute carrier family 1 member 1)
- YTHDF1 (YTH N6-methyladenosine RNA binding protein F1)
- S100A7 (S100 calcium binding protein A7)
- CEACAM5 (CEA cell adhesion molecule 5)
